GATA2 OE HESC HUMAN GSE57395 RNASEQ UP
Homo sapiens, ChEA3 benchmark signatures

Content: genes that go up after a single transcription factor is knocked out, knocked down or overexpressed (GEO study)

Genes (505):
AAK1, ABTB2, ACTC1, ACTN4, ADA, ADAM9, ADAMTS1, ADGRG1, ADGRL3, AFF1, AHNAK, AKR1B1, AKT1, ANKS1A, ANXA1, ANXA2, ANXA5, AP2M1, APLP2, APP, ARF1, ARF6, ARID3A, ARPC2, ASAP1,
ATF3, ATF4, ATP10D, ATP13A3, ATP1A1, ATP1B1, AZIN1, BASP1, BAZ2A, BCL9L, BCORL1, BGN, BHLHE40, BLTP2, BNIP3, BRD2, BRD4, BSG, BTG1, BZW2, CALD1, CALM1, CALR, CALU, CAPN2,
CAPN6, CBLB, CCNE1, CCR7, CD164, CD276, CD55, CD63, CD99, CDKN1A, CDKN1C, CDYL, CEBPA, CEBPB, CEMIP2, CEP85, CFL1, CGA, CGB3, CGB5, CGB8, CKS2, CLDN4, CLIC1, CLIP1,
CLTA, COBLL1, COL1A1, COL1A2, COL3A1, COL4A1, COL4A2, COL5A1, COL6A3, COLEC12, CORO1C, CPEB4, CREB3L2, CSNK1A1, CTNNA1, CTNNB1, CTNND1, CTSB, CTSL, CYP11A1, CYP19A1, CYRIA, DAB2, DAG1, DDB1,
DDIT3, DDIT4, DDX3X, DIO3, DLG5, DLX3, DNPEP, DOCK4, DOK4, DSP, DUSP5, DVL3, DYSF, ECE1, EDEM1, EEF1G, EEPD1, EHD1, EIF1, EIF2AK2, EIF3C, EIF3CL, EIF4A1, EIF4G1, EIF4G2,
ENO1, EPAS1, EPB41L3, EPHA2, EPHB4, EPS8L2, ERBB3, ERBIN, ERRFI1, ERVFRD-1, ERVV-1, ERVV-2, ERVW-1, EZR, FADS2, FADS3, FAM107B, FBLN1, FBRS, FBXO11, FDX1, FHDC1, FLNB, FLNC, FMNL2,
FN1, FNDC3A, FOXI3, FOXO6, FRMD4A, FSCN1, FTH1, FTL, FURIN, GAB2, GABARAPL1, GADD45G, GALNT2, GAPDH, GATA2, GATA3, GCM1, GDF15, GET4, GNA12, GNAS, GOLGA4, GOLGA7, GPC1, GPR157,
GRAMD2B, GRHL1, GSE1, GSK3B, H2AZ1, H3-3B, HAPLN1, HDLBP, HERPUD1, HEXIM1, HIC2, HMGA2, HMGCR, HMOX1, HNRNPC, HOOK1, HOPX, HPCAL1, HSD17B1, HSD3B1, HSP90AA1, HSP90B1, HSPA1B, HSPA5, HSPB1,
HSPB8, HYOU1, IER2, IER3, IER5L, IFRD1, IGF2, IGFBP3, IGFBP5, IMPA2, IRF2BP2, ISYNA1, ITGA5, ITGAV, ITGB1, ITGB4, JUND, JUP, KATNBL1, KDELR2, KDM6B, KIAA0040, KIAA1217, KIAA1671, KIF21A,
KIF2A, KIFC1, KLF10, KLF4, KMT2C, KRT18, KRT19, KRT23, KRT8, LAMA1, LAMB1, LAPTM4A, LMNA, LPIN2, LYN, MAFK, MAGED1, MAN1A2, MARK2, MAST4, MBD3, MBNL2, MBNL3, MDK, MED13,
MED15, MEST, MEX3D, MICALL1, MIDEAS, MIDN, MKNK2, MME, MMP14, MMP15, MMP2, MMP9, MPRIP, MPZL1, MSX2, MT-CO1, MT-CYB, MUC15, MYH9, MYL12B, MYL6, MYOF, NACA, NATD1, NBPF14,
NCOA3, NCOA4, NECTIN3, NEDD4L, NEURL1, NFE2L3, NFIL3, NIBAN2, NOTCH1, NR2F2, NR2F6, NR4A1, NUCB2, NUDT4, OAZ1, OPN3, OVOL1, P4HB, PABPC1, PACSIN2, PAIP1, PAPOLA, PDIA3, PDIA4, PDIA6,
PDLIM2, PERP, PFKP, PFN1, PGF, PHKG2, PHOSPHO1, PIK3C2A, PKM, PKP2, PLD3, PLEC, PLIN2, PLK2, PLXNA2, PLXND1, PPARD, PPIA, PPIB, PPM1B, PPP1CB, PRKCH, PRKCZ, PRR5, PRR9,
PRRC2C, PRTG, PSMD2, PSME4, PTBP1, PTN, PTP4A1, PTP4A2, PTTG1IP, QSOX1, RAB11A, RAB11FIP1, RAB11FIP4, RAB11FIP5, RAB3IL1, RACK1, RAD23B, RAI14, RAP1B, RAPGEF2, RASA1, RBBP6, RBM38, RBM47, RCN1,
RCOR1, RDX, RGS5, RHOA, RHOB, RHOBTB1, RHOU, RIPOR2, RPL13A, RPL14, RPL15, RPL17, RPL18A, RPL19, RPL27, RPL27A, RPL4, RPL41, RPL5, RPL6, RPL7, RPL8, RPL9P8, RPLP0, RPLP1,
RPLP2, RPN1, RPN2, RPS10, RPS11, RPS15A, RPS18, RPS19, RPS2, RPS20, RPS2P5, RPS3, RPS3A, RPS6, RPS6KA1, RPS8, RRBP1, RREB1, RRM2, RTN4, RYBP, S100A11, SACK1F, SACK1G, SARS2,
SDC1, SEC31A, SEC61A1, SELENOT, SEMA6A, SEMA7A, SEPTIN9, SERP1, SERPINE1, SESTD1, SGK1, SH3BP5, SIAH1, SIN3B, SLC13A4, SLC22A5, SLC25A21, SLC25A3, SLC2A1, SLC2A3, SLC38A3, SLC39A7, SLC3A2, SLC40A1, SLC43A2,
SLC4A2, SLC7A2, SLC7A5, SLC9A1, SLCO4A1, SMAD7, SNX27, SPAG9, SPARC, SPINT1, SQLE, SQSTM1, ST3GAL1, STK40, STS, STT3B, SURF4, TAB3, TACC1, TAGLN, TAGLN2, TBX3, TDRP, TEAD3, TENT5A,
TES, TFAP2A, TFAP2C, TFCP2L1, TGFBI, TGFBR2, TGIF1, TGM2, TIMP3, TLE3, TMBIM1, TMED2, TMSB10, TNC, TNFAIP2, TNFAIP3, TNFRSF1B, TNFRSF21, TNPO1, TNS3, TOP1, TOX4, TPM1, TPM3, TPM4,
TPT1, TREML2, TRPV2, TUBA1A, TUBA1B, TUBB3, TUBB4B, TUFT1, TUSC3, TYRO3, UBB, UBC, ULK1, VASP, VCP, VEGFA, VIM, WDR26, WSB1, WWC1, XBP1P1, YTHDF2, YWHAZ, YY1AP1, ZBTB10,
ZC3H11A, ZCCHC8, ZFHX3, ZNF114, ZNF703
